Set: CPC019 MCF7 24H-BRD-K88742110-10.0
Species: Homo sapiens
Database: Enrichr library LINCS L1000 Chem Pert
Set type: genes differentially expressed after treatment with a drug or compound
Resource: https://clue.io/

Up-regulated or higher (44):
GABPB1, LOXL1, TMEM230, CHD8, FBXO24, COL4A3, APMAP, ZNF821, FOXC2, ABCA5, CBLL1, ULK2, INVS, RELB, BIRC3, ZNF83, HMOX1, CRYGB, DKFZP434A062, ABCA6, EI24, KCNK5, TSKU, PTK2B, IL17RC,
ALDH7A1, SYNGR3, MYCBP2, DTL, SMC1A, RNF34, ITPK1, TADA3, ABI2, IL12A, DHRS2, AASS, SNHG32, HLA-DRA, MBNL2, ERLIN1, APOE, PACSIN3, PRLH

Down-regulated or lower (18):
ZNF451, GINS3, DPM3, CTDSP2, GRB10, GHITM, CCDC93, ARAP2, ADGRB1, TIMM17B, UBR5, HESX1, SLC35B1, CHD3, DYNLL1, CD7, ARHGAP35, CASP6
